Organism: Rattus norvegicus
Source: Enrichr library DrugMatrix
Set type: genes differentially expressed in rat or human cells and tissues after a compound
Resource: https://ntp.niehs.nih.gov/drugmatrix/

Up-regulated or higher (312):
Slco1a8, Dohh, Rbis, Mif, Bpnt1, Ggh, Cldn3, Klf4, Dlc1, Cisd1, Hopx, Hdac6, Fcgrt, Sccpdh, Fbxw5, Dcn, Ndrg1, Ttc1, Timm13, Fbxo9, Decr1, Mgst1, Slc3a1, Retsat, Timm10,
Elovl1, Atp5mc2, Cdv3l1, Cstb, Rarres2, Epb41l5, Acsm2, Pnrc1, Tagln2, Kgd4, Chst10, Grhpr, B3galnt1, Kat5, Sdhb, Ankrd37, Gchfr, Hspa5, Tfam, Mmp2, Ahcy, Bdh2, Ndufb8, Rbp1, Glod5,
Csrp1, Xylb, F3, Eif2s1, Slc25a45, Eif4e, Tprg1l, Ren, Gsta2, Cryab, Itprid2, Tnfsf12, Txnip, Tmlhe, Mrpl53, Eef1b2, Tagln, Tst, Cxcl10, Ndufs7, Msrb1, Psmd12, Vps51, Pbld1, Hmga2,
Rbbp7, Pex11a, Lamp1, Slc37a4, Mrps7, Tsc22d1, Rps17, Eif5, Eps8, Zfp36, Pacc1, Chdh, Hacl1, Kmt2b, Inhbe, Psmb4, Slc3a2, Tmem147, Cxcl11, Chkb, Gpx3, Klk1b3, Tmem205, Nifk, Hspbap1,
Ugdh, Rpsa, Glyatl2, Ivd, Arl6ip5, Apoe, Dapl1, Atp6v0e2, Ifrd1, Mag, Nap1l4, Nit2, Mrps9, Araf, Rin2, Urod, Anpep, Igfbp3, Lias, Spag9, Inmt, Selenof, Uqcrc2, Mcee, Selenop,
Fmo3, Dpp7, Ppa1, Cyp2e1, Usp2, RT1-DMb, RGD1564906, Amfr, Rps20, Pah, Slc6a18, Thnsl2, Cdkn1a, Fhl1, Fkbp5, Fmo1, Pecr, Cebpd, Nudt16l1, Adh1c, Smad4, Tmem223, Folr1, Dnpep, Rpl12,
Jun, Popdc2, Odc1, Crym, Rida, Fuom, Zfp354a, Btg2, Nat8f3, Gnb1, Rapgef5, Sephs2, Ppcs, Psme4, Scoc, Ap2m1, Alad, Sparcl1, Atp5mf, Fbp1, Gadd45gip1, Nae1, Gclc, Guk1, Fth1,
Klf9, Klf6, Gucy1b2, Ndel1, Akr7a3, Plpp3, Atf3, Spsb1, Anxa1, Rps15, Vmp1, LOC120101643, Cdc50a, Bsg, Mpp1, Pfdn1, Tsku, Ssr2, Il11ra1, Cdo1, Gnmt, Aifm1, Slc25a33, Crem, Hspa8,
Tuba1b, Slc22a12, LOC690109, Ctsl, Psme1, Cpeb4, Pck1, Echs1, Cpq, Hrg, Trappc6a, Acta2, Timm21, Oplah, Mpc1, Lage3, Slc7a12, Upb1, Stard10, Cmbl, Khk, Trim35, Nr1h3, RGD1563521, Pef1,
Sar1b, Txndc15, Fxyd2, Psma4, PTHR1, Tacr1, Nlgn2, Tfrc, Ccn2, Gdi2, Acads, Gadd45a, Etnk1, Herpud1, Snx5, Cul3, Ciapin1, Diaph1, Apeh, Ndufv2, Tmem51, Phb2, Man2c1, Clk4, Atp6v0b,
Cops4, Ndufa3, Flna, Sult1a1, Tob2, Glul, Dnaja2, Tnfrsf12a, Tpm2, Slc7a7, Eif4a1, Per1, Ephx1, Hsd17b10, Ubl3, Atp6v1a, LOC302085, Lypla1, Rhoc, Depp1, Pccb, Tspan3, Akr1a1, Mrps24, Slc25a25,
Tmem256, Slc20a1, Med1, Ltap1, Lmcd1, Ncbp1, P4ha1, Psmb7, Pfdn5, Wtap, Nme2, Crb3, Churc1, Defb1, Rps10, Selenbp1, Nipsnap1, Psmc2, Gldc, Aspa, Ibsp, Tmem252, Plat, Smad5, Sat2,
Ntmt1, Acss2, Dnajb9, Emc3, Arl4a, Immt, Sert1, Gamt, Apoo, Adora3, Swi5, Dusp5

Down-regulated or lower (288):
Prc1, Cltrn, Irf2bpl, Mtarc2, Dynll1, Mrfap1, Phpt1, Rpl6, Nedd4, Itm2c, Iah1, Bend5, Ctsh, Sdcbp, Akr1b1, Psmg1, Hnrnpf, Hspe1, Pgk1, Dusp7, Ip6k1, Macrod1, Suclg1, Dhtkd1, Glmp,
St6galnac3, Gpm6a, Psph, Uqcrh, Hp1bp3, Thada, Atp1b1, Eef2, Nlrp6, Rfk, Ugp2, Vps29, Cltc, Cyp4a8, Alas2, Mxd4, Prph, Plbd2, Ndufb7, P4hb, Rps8, Nomo1, Crocc, Ehd1, Babam1,
Hmgb1, Mpst, Rnpep, Rere, Hsbp1, Smim7, Rbbp6, Ostf1, Pdia4, Fmc1, Sec11c, Atp5po, Mrpl28, Crtap, Septin9, Zeb1, Hk1, Tmed2, Haao, Slc31a2, Ola1, Map2k1, Ddit4l, Clp1, Myh9,
Fgf9, Pitpnb, Slc25a4, Tmed10, Calml4, Itgb1, Eci3, Stat3, Dhrs11, Prkcz, Kmo, Rpl10a, Ndufb11, Akt1, Canx, Fst, Rpl32, Cycs, Rps6, Sult1c2a, Dnajc9, Hnrnpm, Arf4, Cox14, Epcam,
Bri3, Nherf1, Tff3, Plcg1, Nid2, Atp5mc1, Dio1, Rab11a, Msl2, Cpd, Slc22a2, Pgam1, Anp32a, Acy1, C13h1orf115, Atp5mc3, Adi1, Sypl1, Tnc, Bkgd, Cxxc5, Sostdc1, Rps11, Plekhb2, Krt7,
Vdac2, Smpd1, Npm1, Igsf11, Stmp1, Gclm, Rab11b, Mvk, Rpl10, Vdac3, Gstp1, Slc39a8, S100a4, Btbd1, Atad1, Vapb, Rnf19a, Zfp36l1, Tcp1, Mavs, Tubb5, Prdx1, Wls, Eef1g, Mdh2,
Arf5, Kiaa1191, Fbxw11, Nr2f2, Gatm, Umod, Idh3g, Nudt4, Anapc5, Cox5a, Tpt1, Id3, Calb1, Ccni, Ybx3, Klc1, Pcolce, Sumo3, Atp5f1a, Tmed9, Ppp1r1a, Ddc, Calm3, Rpl39, Col4a1,
Septin4, Clic4, Tmem248, Lgals8, Cux1-ps1, Bzw1, Anp32e, Egf, Apcs, Ces1c, Psat1, Zfp36l2, Clcnka, Snw1, Sod2, Gc, LOC100910973, Ndufa5, Rnf5, Nek7, Prdx2, Tubb4b, Hmgn3, Ldhb, Perp,
Btf3, Nnt, RGD1561181, Cela1, C13h1orf116, Psma1, Coq7, Rps19, Rpl23, Eva1b, Hmgb2, Ptger3, Ptpro, Dstn, Pnp, Stmn1, Cxcl12, Arl8b, Pnrc2, Lrp2, Slc19a1, Acaa2, Bckdk, Slc25a3, Puf60,
Calm2, Plau, Bckdhb, Eif4g2, Spp2, Copg1, Use1, Acadvl, Agrn, Acadm, Pdk2, Ankrd13c, Enpep, Slc38a2, Cotl1, Prodh2, S100a16, Nudt7, Ccdc47, Cox19, Park7, Atp5pb, Wsb2, Snrpel1, Slc25a10,
Dars1, Echdc1, Hexa, Lrpap1, Rnf10, Ldha, Tnni3, Spp1, Dgkg, Maf, Lyz2, Copz1, Comt, Commd9, Pttg1ip, Igfbp5, Uap1l1, Ttyh3, Ptcd3, Ndufb5, Sparc, Cdh1, Acadl, Mpnd, Kmt5a,
Lsm14a, Slc16a1, Lhpp, Kank1, Psmd2, Mrps23, Rnaset2, Ybx1, Hand1, Sod1, Hprt1, Dpp4, Anxa5

Set: Indinavir-1000 mg/kg in CMC-Rat-Kidney-3d
